# CPC015 A375 6H-ouabain-10.0

Organism: Homo sapiens
Source: Enrichr library LINCS L1000 Chem Pert
Set type: genes differentially expressed after treatment with a drug or compound
Resource: https://clue.io/

Up-regulated or higher (138):
CHI3L1 MAP7D1 HNRNPA3 CHD8 FDFT1 JPT2 ADAMTS7 PSMA2 PGRMC1 CETN1 FRY NPEPL1 CACNG5 VWA7 H4C4 SNRPD1 GPR107 AURKA TGFB2 DTNA CEACAM1 ZNF862 AP2S1 CAPN10 HOXA1
ECH1 UBE2C CXCL13 RAC2 HIGD2A ATP8A1 AASS C1orf54 MAGEB2 IFNW1 NR0B1 CTBP1 ITGB5 RGS10 ATP11A AKR1B1 GJD2 DKK3 XK CCDC6 DLX2 LDAH REEP4 PRKAG2 ITGA6
HAVCR1 KLHL26 HEMK1 NUDT21 TLCD3A ARID5B ZC3H7B COL10A1 C11orf71 GTSE1 UTP14A TRD ANGPTL2 ASAP2 HNF4G CACNG4 DPYD NABP1 CDK17 CRISP1 ATRX ZNF443 AMDHD2 EDA CYP51A1
TMEM106C COIL ARHGAP33 EGFR BTD CARMIL1 IL17RC ITGA5 MPIG6B PEX1 CD44 GLP2R NR0B2 GZMA C1QBP CCDC81 GCFC2 LAP3 HSPB1 CEP72 NUSAP1 JUN CSNK2A1 SPEN SIRT3
EN1 EDEM3 NARS2 BLTP2 GPC1 AGAP2 CCDC59 PSIP1 ACKR4 DNAAF2 NPTX1 REG1CP CA14 BCLAF1 HNRNPAB PPCDC TBC1D1 ZNF512B SSBP2 CCL25 ZNF91 IL22RA1 PRCP ZKSCAN5 ARHGAP35
CEP131 KIF5C TNFRSF25 ASCC3 ITCH PWP1 ATP2B1 DEXI KRT31 PPIL2 APOO CEACAM21 ANKRD36BP2

Down-regulated or lower (114):
TMEM258 IFT122 CD81 CTSE EFCAB11 EP300 ALX4 HLA-DRA SNHG20 AMACR ALDOA CALM1 CREB3L1 H2BC8 TIMP3 ETF1 CENPC CLEC2B ADH5 DICER1 CSF3 TAT CDHR1 ARL3 DOCK6
ZNF783 ARHGAP25 CPOX DDIT4 ELK4 CD4 CANT1 BHLHE40 PRR5 ATRX GRK1 CASKIN2 CLEC1B BLVRA CLN3 ASPN ADAM17 USP22 ABHD6 BNIP3L NPEPL1 TRIB3 EPAS1 DHRS9 ADCK2
HFE ATP5MG CDC45 CEACAM5 ARAP2 ZNF79 LHCGR EML3 ZNF787 METTL4 RFX5 ATP9A FAM53B DYNC2LI1 CRYBB1 FGFR3 ANKRA2 ASMT ERGIC3 LYRM1 OGT HSPH1 JMJD7 EGFR RPAP1
LOC100170939 ZNHIT6 DSP BRD3OS ISL1 DALRD3 CEACAM6 ZNHIT2 DEK PCM1 NOC2L KCND3 PFKL B3GALT1 STAT5B DMPK ATP6V1C1 RUVBL1 CASP3 DMAC2L ARMH3 ANKRD12 ALDH9A1 GNB1 ABCA2
RERGL ZNHIT3 MELK DENND3 DUSP7 IL6 AMBN CHD3 ADO ANK1 GAPDH ERG28 FOXG1 DCAF6
